# CPC004 MCF7 6H-mitomycin c-10.0

Organism: Homo sapiens
Source: Enrichr library LINCS L1000 Chem Pert
Set type: genes differentially expressed after treatment with a drug or compound
Resource: https://clue.io/

Up-regulated or higher (68):
BAZ1B, UBQLN2, CCN2, CNOT1, BNIP3L, ELAC2, CLDN7, ATP2B1, AP2S1, ENC1, NR1H2, CLDND1, DHX30, ADH5, GNL3L, CLEC10A, SH3BP5, ADAP2, KCNJ12, ETF1, ARPC2, ALG12, CYP1A2, SND1-IT1, CNPPD1,
ITCH, ATP6V1E1, UBE2C, JPT2, FOXC2, HLF, ENDOU, ARL4A, GPR21, CAPG, HEBP1, CCDC177, CDC45, TRIB1, NRXN2, ATP2B3, HEMK1, DLX5, DDB2, TOMM70, NOP14-AS1, ATP2B2, HEXB, HLTF, EIF3B,
ARSD, ARMC6, PRPF18, CPNE6, FERMT2, PLPBP, MBNL2, ENTPD4, TBC1D1, EDEM3, CEP83, DXO, DYRK2, CDC40, DGCR6L, CARD8, ELAVL2, STXBP1

Down-regulated or lower (104):
- COMMD4 (COMM domain containing 4)
- DPP3 (dipeptidyl peptidase 3)
- CEP104 (centrosomal protein 104)
- GPR161 (G protein-coupled receptor 161)
- TFDP1 (transcription factor Dp-1)
- MELK (maternal embryonic leucine zipper kinase)
- ABI2 (abl interactor 2)
- NUSAP1 (nucleolar and spindle associated protein 1)
- HAVCR1 (hepatitis A virus cellular receptor 1)
- EEF1A2 (eukaryotic translation elongation factor 1 alpha 2)
- EGFR (epidermal growth factor receptor)
- DDR2 (discoidin domain receptor tyrosine kinase 2)
- DGCR5 (DiGeorge syndrome critical region gene 5)
- ANAPC13 (anaphase promoting complex subunit 13)
- ELK4 (ETS transcription factor ELK4)
- CHD7 (chromodomain helicase DNA binding protein 7)
- HROB (homologous recombination factor with OB-fold)
- LAGE3 (L antigen family member 3)
- APLP2 (amyloid beta precursor like protein 2)
- ELF5 (E74 like ETS transcription factor 5)
- AAK1 (AP2 associated kinase 1)
- PRDM16 (PR/SET domain 16)
- TMCO1 (transmembrane and coiled-coil domains 1)
- DSP (desmoplakin)
- AURKB (aurora kinase B)
- ABCC8 (ATP binding cassette subfamily C member 8)
- KCNA6 (potassium voltage-gated channel subfamily A member 6)
- ABCC6 (ATP binding cassette subfamily C member 6)
- SFN (stratifin)
- FFAR2 (free fatty acid receptor 2)
- PPID (peptidylprolyl isomerase D)
- PRUNE1 (prune exopolyphosphatase 1)
- IQCH (IQ motif containing H)
- ACVRL1 (activin A receptor like type 1)
- CD3G (CD3 gamma subunit of T-cell receptor complex)
- BASP1 (brain abundant membrane attached signal protein 1)
- SOX11 (SRY-box transcription factor 11)
- PLK1 (polo like kinase 1)
- ATXN1 (ataxin 1)
- COL4A3 (collagen type IV alpha 3 chain)
- BCAR3 (BCAR3 adaptor protein, NSP family member)
- COQ8A (coenzyme Q8A)
- CYP2D6 (cytochrome P450 family 2 subfamily D member 6 (gene/pseudogene))
- WASHC4 (WASH complex subunit 4)
- CX3CR1 (C-X3-C motif chemokine receptor 1)
- DCAF8 (DDB1 and CUL4 associated factor 8)
- DAXX (death domain associated protein)
- CCDC40 (coiled-coil domain 40 molecular ruler complex subunit)
- ARG2 (arginase 2)
- AGK (acylglycerol kinase)
- GAP43 (growth associated protein 43)
- HNRNPH2 (heterogeneous nuclear ribonucleoprotein H2)
- DDX41 (DEAD-box helicase 41)
- G3BP1 (G3BP stress granule assembly factor 1)
- ARID1A (AT-rich interaction domain 1A)
- CUL9 (cullin 9)
- RPN1 (ribophorin I)
- ALDH9A1 (aldehyde dehydrogenase 9 family member A1)
- FDFT1 (farnesyl-diphosphate farnesyltransferase 1)
- ZNHIT2 (zinc finger HIT-type containing 2)
- ATG12 (autophagy related 12)
- DCUN1D2 (defective in cullin neddylation 1 domain containing 2)
- CD7 (CD7 molecule)
- TMEM97 (transmembrane protein 97)
- TJAP1 (tight junction associated protein 1)
- PCM1 (pericentriolar material 1)
- CYTH2 (cytohesin 2)
- PKLR (pyruvate kinase L/R)
- ACHE (acetylcholinesterase (Yt blood group))
- ALDOC (aldolase, fructose-bisphosphate C)
- ARFIP2 (ARF interacting protein 2)
- ELK1 (ETS transcription factor ELK1)
- FGL2 (fibrinogen like 2)
- SKIC2 (SKI2 subunit of superkiller complex)
- NPY4R (neuropeptide Y receptor Y4)
- SPAG7 (sperm associated antigen 7)
- CAPN3 (calpain 3)
- PRG4 (proteoglycan 4)
- COL11A2 (collagen type XI alpha 2 chain)
- TAOK2 (TAO kinase 2)
- CELA2B (chymotrypsin like elastase 2B)
- ACTB (actin beta)
- GPER1 (G protein-coupled estrogen receptor 1)
- CCDC33 (coiled-coil domain containing 33)
- TRAPPC6A (trafficking protein particle complex subunit 6A)
- EBNA1BP2 (EBNA1 binding protein 2)
- OXA1L (OXA1L mitochondrial inner membrane insertase)
- BIRC3 (baculoviral IAP repeat containing 3)
- HES1 (hes family bHLH transcription factor 1)
- ASB1 (ankyrin repeat and SOCS box containing 1)
- PDLIM2 (PDZ and LIM domain 2)
- PTPN13 (protein tyrosine phosphatase non-receptor type 13)
- ACAP1 (ArfGAP with coiled-coil, ankyrin repeat and PH domains 1)
- ATP2C1 (ATPase secretory pathway Ca2+ transporting 1)
- ELAVL4 (ELAV like RNA binding protein 4)
- ALDH6A1 (aldehyde dehydrogenase 6 family member A1)
- BLZF1 (basic leucine zipper nuclear factor 1)
- ATP5MJ (ATP synthase membrane subunit j)
- HGD (homogentisate 1,2-dioxygenase)
- CHRNG (cholinergic receptor nicotinic gamma subunit)
- GPATCH3 (G-patch domain containing 3)
- HNRNPM (heterogeneous nuclear ribonucleoprotein M)
- ANKRD10 (ankyrin repeat domain 10)
- PTBP2 (polypyrimidine tract binding protein 2)
